# Lead (II) Acetate-200 mg/kg in Saline-Rat-Bone marrow-1d

Organism: Rattus norvegicus
Source: Enrichr library DrugMatrix
Set type: genes differentially expressed in rat or human cells and tissues after a compound
Resource: https://ntp.niehs.nih.gov/drugmatrix/

Up-regulated or higher (383):
Slc30a9, Dync1i2, Sypl1, Uqcrh, Ddx54, Akap12, Ppp4r3a, Tsc22d4, Prr13, Flna, Ubl3, Acta2, Sert1, Samd9, Cavin2, Pecr, Kmt2c, Vdac3, S100a9, Psenen, Zfc3h1, Msl1, Zfp469, Nnt, Smap2,
Cd1d1, Rai14, Ifit3, Ypel4, Trim5, Plbd1, Hopx, Asic3, Polr2g, Irf9, Btf3, Itm2c, Arpc1b, Pklr, Dusp11, Btbd1, Cdc25b, Ctsz, Hnrnpm, Pcbp1, Zfp36l2, Thada, Cndp1, Pkd2, Col9a2,
Otud4, Cxxc5, Papola, Rps17, Myo9b, Rac1, Rmi1, Tmem183a, Zfp638, Dohh, Fech, Cblb, Npc2, Katnbl1, Lrba, Fbxl5, Ptprj, Hspa5, Emb, Selenoh, Blk, Col1a1, Syvn1, Coxfa4l3, Echdc2,
Tmod1, Jmjd1c, Trappc13, LOC498277, Ppp1cb, Vps51, Ifit1, Krcc1, Sparc, Zfp36l1, Spp1, Luc7l2, Cd47, Msl2, Hmgb1, Bst1, Glod5, Klf6, Cnp, Cbln2, Acyp1, Ldhal1, Dhrs1, Slc7a9, Tspan3,
Taldo1, Lypla2, Kcna2, Tpm4, Wdr13, RGD1561181, F5, Sigmar1, Pglyrp1, Vwf, Snrpb, Tpm2, Serpina3m, Mgst1, Lyz2, Lig4, S100b, Cbfb, Pkib, Inhbe, Rps7-ps20, Ankrd13c, Tarbp2, Son, Fam193b,
Prr14, Fmnl3, Dusp2, Cdr2, Tmed10, Macroh2a1, Cr1l, Mxd4, Tnni2, Cdk11bl1, Stradb, Zc3h15-ps3, Laptm5, Prpf39, Cxcl12, Gpbp1, Chst12, Hnrnpa1, Glcci1, Mrps5, Tnc, Ogt, Tmed9, Nfe2, Faap24,
Cd53, Fbxo11, Grn, Dhx38, LOC120101643, Oas1k, Akr1a1, Dnaja2, Tmem263, Rbm39, LOC685548, Hmga2, Lcp1, Ptpn11, Selenow, Fhl1, Rab5if, Diaph1, Mmp9, Arf4, Lcn2, Ccni, Lilrb4, Rpl29, Srsf11,
Sec11a, Zfand2b, Snx5, Slc6a18, Sirt7, Ckm, Nlgn2, Tnf, Popdc2, Clcn1, B3GNT1, Myl11, Col10a1, Capn15, Sdhb, Acta1, Tmcc2, Fcnb, Bach1, Gbe1, Slc40a1, Slc4a1, Fam76a, Irf7, Calm2,
Pcolce, Wdr1, Ewsr1, Stard7, Scn4a, Pgap6, Gnb1, Qki, Lyl1, Cnot8, Mau2, Rpia, Atp5f1a, Rps8, Cd36, Tagln2, Cd37, Rbm25, Lrg1, Tpt1, C17h6orf62-ps1, Cstb, Cd48, Stmn1, Gng2,
Cert1, Nptxr, Adora3, Arl8b, Atp6v1a, Smad5, Dusp7, Ttyh3, RT1-Da, Xab2, Acsl4, Igfbp5, Pcyt1a, Npy, Mmp2, Atp5pb, Utp3, Mmp14, Atp6v0b, Atp6ap2, Rhog, Atg12, Snrpel1, Vdac2, Cd44,
Tmem14c, Stk10, Fcmr, Zfand6, Canx, Ebf1, Gsta2, Scamp2, Rpl35a, Mgat3, Ostf1, Banf1, Alpk3, Spcs3, Nme1, Lmo4, Ivns1abp, Gabarap, Septin5, Pdlim1, Xpo7, Hp, Farsb, Lgals3, Rack1,
Glul, Rnf10, Tnfsf13, Med1, Id2, Gmfg, Pon2, Ptpn6, Rpl10, Ibsp, Ankrd10, Gpnmb, Ube2r2, Sdcbp, Cpne3, Jkamp, Uhrf2, Cnn2, Anxa1, Tk1, Ilk, Ghdc, Vim, Hnrnpk, Ptprc,
Sptbn1, Ceacam1, Ifngr1, Amfr, Orai1, Serpini2, Hrg, Eef1g, Rps5, Arhgdib, Klhl24, Ybx3, Rps11, Tyrobp, Bpgm, Rbm3, Apoa1, Nme2, Il2rg, Ddx27, Etnk1, Rnpc3, Dynll1, Bcap31, Stat2,
Alox15, Cdc50a, Pan3, Smim14, Pabir1, Cdip1, Fgl2, Tmem50a, Txnip, Rsad2, Fam117a, Prg2, Phf2, Gripap1, Pts, Spop, Rere, Dapk1, Stt3b, Asxl1, Rrp7a, Usp18, Rbm18, Srgn, Rps20,
Hmbs, Pth2r, Ranbp9, Anapc2, Cd74, Usp33, Gsap, Tgoln2, Pgam1, Cotl1, Shisa5, Acp5, Kdelr2, Rpsa, G6pd, Arhgap45, Tln1, Tollip, Sub1, Exoc3l4, Arrb2, Morc3, Cenpt, Mag, Rnf130,
Cfl1, Arl6ip5, Pld2, Prf1, Clta, Tacr1, Prelid1, Src

Down-regulated or lower (217):
Trim28, Eif3g, Rfc3, Mrpl17, Guk1, ARD1, H1f0, Mrto4, Tubb5, Plac8, Lsp1, Rexo2, Gars1, Prc1, Prkar2a, Mrps35, Ddx1, Polr2c, Asns, Zmat2, Phospho1, Kel, Pmvk, Eif5b-ps1, Isca1,
Psmd5, Cox17, Ccna2, Hk1, Rnf7, Sae1, Rpl21, Cops4, Psmb3, Arf5, Atad2, Sec22b, Dazap1, Rrp1, Mbd3, Atp5mc3, Prdx1, Maf1, Cnot9, Tubb4b, Gar1, Psma1, Kifc1, Fcna, S100a4,
Hmgn1, Bola3, Mrps12, Nop53, Rps15, Bola1, Emc6, Ncaph2, Ppie, Ifrd2, Ndufb8, Cops6, Minpp1, Fam89b, Furin, Rpl39, Psmb10, Trir, Wbp2, Arpc1a, Mrps24, Eif5, Rpl6, Bcas2, Trappc1,
Supt16h, Fbxw11, Anp32e, Dek, Rpl12, Usf2, Mcm4, Arid2, Polr2i, Ywhah, Ctbp1, Serbp1, Sft2d1, Cmpk1, Cdca8, Ankmy2, Fancd2, Gata1, Tbca, Psma5, Ndufs7, Psmb7, Ap2m1, Pip4k2a, Mdc1,
Prdx2, Ccne1, Nudt21, Anapc11, Pole4, Lyar, Fam111a, Atp5f1d, Abcb10, Bnip3l, Fbxo7, Trak2, Cyb5a, Cbx5, Alas2, Nup93, Tfrc, Ndufb11, Pitpnb, Dnpep, Mybl2, Txn1, Ppa1, Nsun2, Bckdk,
Pop7, Alad, Hprt1, Dnase1l3, Puf60, Ppp1r9b, Nxt1, Swi5, Dennd5a, Dctpp1, Msrb1, Pcna, Srd5a3, Nmnat3, Ing4, Psmc4, Selenop, Nsmaf, Ctdsp1, Hipk1, Cmss1, Kntc1, Atp6v1c1, Atg4b, Tmem256,
Pnp, Gpsm2, Wdr83os, Psmd13, Hspa8, Ciao2a, Ndufa5, Ubqln4, Usp32, Gda, Kat2b, Rps10, Tuba1b, Psmc2, Kgd4, Sod1, Incenp, Mif, Cdc45, Ubl4a, Nudt16l1, Hdac1, Bms1, Cox7a2l, LOC366772,
Atp5mc1, Nup210, Chst10, Rpl23, Rpl10a, Atg101, Khk, Hspe1, Fen1, Zdhhc16, Urod, Rps3a, Mrpl28, Sf3b2, Etf1, Actl6a, Phb2, Mrps25, Fam120a, Gypc, Ckap5, Eif4a1, Samm50, Fn3k, Pgp,
Tacc3, Rbbp7, Npm1, Fbl, Sfpq, Eif2s1, LOC682398, Exosc7, Rps6, Srsf5, Ndufaf8, Dnajc9, Haus4, Psmd4, Rps19, Eef1b2, Rec114
